Gene list: CPC004 HA1E 24H-sb 216641 hydrochloride-10.0
Species: Homo sapiens
Database: Enrichr library LINCS L1000 Chem Pert
Set type: genes differentially expressed after treatment with a drug or compound
Resource: https://clue.io/

Up-regulated or higher (77):
PMAIP1, DLGAP4, CBFA2T2, GMNN, MISP, ACOX1, DHRS2, ATN1, ITPR2, L1CAM, SMC1A, DST, GPRASP3, CAPN10, TMEM267, ARHGAP28, GTF2E2, CRISP1, CLPX, POU5F1P4, RASA1, NAXD, HUS1, CALM1, ANK2,
CA12, ATP6V0C, MTMR2, COL1A1, ETS2, ARF6, DNAJC9, CACYBP, RPL39L, TAPBPL, MAN2B1, GNB5, CHRDL1, PTPRF, RUVBL1, CD84, CCDC144A, MSH6, ZNF329, OSGIN1, DPT, SASH3, ACSF2, KLHL9, PTK2B,
CLCN7, ZSCAN32, GAS2, GOLGA2, GSTZ1, KCNMA1, CDK2, HFE, HDAC6, DSG2, PLS1, ABL1, WSB1, HERC5, RECK, KAZN, DENR, DLGAP1, GART, NOTCH1, ARIH1, CCNA2, PRMT8, CCL17, BATF,
NR0B1, GPR12

Down-regulated or lower (87):
ACRV1, ADCK2, ADRB3, ADSL, AFF1, AGFG2, AKR1C1, AKT1, AP3D1, APC2, ARID5B, ARSD, ASPH, ATP2B3, ATP6V1D, BAP1, BCL6, BCLAF1, BMP15, BZW1, C11orf71, CACNG4, CACNG5, CADM4, CASP1,
CATSPERG, CAV1, CCDC59, CCR1, CD244, CDC14A, CDC42EP2, CDKN2D, CERS4, CETN2, CHD7, CHPF2, CHRNA3, COL4A3, COPZ1, CRELD1, DDX6, EIF2S1, EIF2S2, EIF3M, EPB41L1, EPS8L2, ERAL1, ERC1, ETV3,
FNDC4, FRZB, GRID2, GRM2, GRN, GSTM1, HEMK1, ISL1, KCND2, KCTD5, KIF18B, LYPLA1, MCUR1, ME2, NKAPD1, NOLC1, NQO1, NSG1, NSUN6, NUSAP1, PNKP, PRCP, PSMC4, PTPN1, RBPMS,
REX1BD, RGS2, SLC5A6, SLCO5A1, TBPL1, TMEM97, UBE3B, UBQLN2, URI1, WASHC3, XBP1, ZNHIT2
